Organism: Homo sapiens
Source: Enrichr library LINCS L1000 Chem Pert Consensus Sigs
Set type: genes differentially expressed after treatment with a drug or compound
Resource: https://maayanlab.cloud/sigcom-lincs/#/Download

Up-regulated or higher (247):
ABCC1, ABCC4, ACKR3, ADGRG2, ADGRG6, ADI1, AFF1, AGR2, AHSA1, AKAP9, ALCAM, ANKMY2, APOL1, ARFGEF1, ARL6IP1, ARL6IP5, ASCL1, ASPM, ATG14, ATP2C1, ATP5MC2, ATP6V1A, ATP9A, AURKA, AUTS2,
BAD, BAG3, BAZ2B, BBX, BCAM, BEX1, BEX3, BEX4, BNIP3L, BRD8, C1QA, C1QB, CAP2, CASP7, CCDC28A, CCNB2, CCNG1, CCNG2, CCNI, CD163, CDK1, CDK7, CENPE, CGA, CHORDC1,
CITED2, CKAP2, CKS2, CLU, COBL, COBLL1, COL2A1, COL4A3, CRIM1, CRYAB, CRYZ, CYB5R2, CYFIP2, DAB2, DAPK1, DLG5, DLGAP5, DLK1, DNAJA1, DNAJB1, DNAJB4, DNAJB6, DYNLRB1, EFCAB14, EFEMP1,
EFHD1, EIF3F, EIF4B, ELF1, ELF5, ENPP2, EPCAM, ERBB2, ERBB4, FAM13B, FBP1, FNBP1, FOXO4, FTH1, FXR1, GABARAPL1, GAS1, GCC2, GLUD1, GLUL, GMPR, GNA15, GNE, GOLGB1, GPC3,
GPNMB, GPR143, GRAMD1C, GTF3C3, HBP1, HMGB2, HPGD, HSD17B11, HSP90AA1, HSP90AB1, HSP90B1, HSPA1A, HSPA4L, HSPA6, HSPA8, HSPB1, HSPB8, HSPD1, HSPE1, HSPH1, JAM3, JMJD6, JUP, KDELR1, KIAA0232,
KIF11, KIF20A, KLHDC10, KRT13, KRT19, LAMTOR3, LANCL1, LITAF, LRPPRC, LRRC1, LY6E, MAGED2, MAN2A1, MAOA, MB, MINPP1, MLLT3, MTCH1, MTUS1, MYBPC1, MYH10, MYL6B, MYO6, NBR1, NCOA2,
NEBL, NEK7, NF1, NME4, NNT, NPC2, NRCAM, NUDT9, NUMA1, NUP133, NXN, OBSL1, OSBPL9, P3H2, P4HA2, PCBD1, PCBP2, PCYOX1, PDCD4, PERP, PFDN5, PFKM, PFN2, PHACTR2, PHF3,
PIK3C2B, PKP4, PLK1, PLXNB2, PNISR, PPP1R3C, PROM1, PRUNE1, PRUNE2, PSMD10, PTGER4, PTOV1, PTPN13, QPRT, RAB11FIP1, RABGAP1, RACGAP1, RAPGEF2, RARRES1, RCN1, RND3, RPS27L, SACM1L, SARAF, SC5D,
SCUBE2, SDCBP, SEC24B, SECISBP2L, SELENOP, SELENOW, SERPINH1, SESN1, SLC11A2, SLC2A10, SLC39A6, SLIT2, SNRNP200, SNX6, SPINT2, SPP1, SPR, ST13, STAT6, STOM, SYF2, TAB2, TARP, TBC1D2B, TBC1D4,
TM9SF2, TMBIM6, TNNC1, TNNT1, TOP2A, TOX, TP53, TRIM22, TSPYL5, TTK, UBE2C, USP47, USP48, USP9X, VAMP8, WBP1L, YKT6, YPEL5, ZKSCAN1, ZNF148, ZNF217, ZSCAN18

Down-regulated or lower (248):
ABCC3, ABHD14A, ABHD5, ADAM19, AGA, AKAP1, AKAP12, ALDH1A3, ALDH3A2, ALG6, ALOX5, AMDHD2, ANKRD10, ANXA5, AREG, ASNS, ASPH, BCS1L, BHLHE40, BOP1, BRCA1, C3, CALML5, CCL2, CCNE2,
CD320, CD74, CD79B, CDC25A, CDC45, CDC6, CDCA4, CENPU, CENPX, CFD, CLEC2B, COL10A1, CSTA, CXCL1, CXCL12, CXCL14, CXCL2, CXCL3, CXCL8, CYCS, DDX39A, DLX2, DNAJC22, DNM3, DRAP1,
DSCC1, DTL, DUSP4, DUSP5, DUSP6, EGLN3, EGR1, EGR3, EIF4EBP1, EIF5, ELK3, EMP1, EPS8, EREG, EZH2, F12, F2RL1, F3, FABP5, FABP7, FAH, FAM216A, FCN1, FEN1, FKBP11,
FOSB, FOSL1, FOXG1, FRZB, FTSJ1, G0S2, GALNT6, GAP43, GATM, GEM, GFPT2, GINS2, GINS4, GLRX2, GPM6B, GREM1, GRIA2, HBEGF, HLA-DQA1, HLA-DRA, HNRNPAB, HOMER3, HOPX, ID1, ID2,
IER2, IER3, IKBKE, IL11, IL17RB, INHBA, ISG15, ISG20, JAG1, JCHAIN, JPT1, KHDRBS3, KLF6, KRT1, KRT10, KRT81, LAGE3, LIF, LMCD1, LMO4, LRRC17, LRRC59, MARCKSL1, MCL1, MCM4,
MCM6, MCUB, MICAL2, MMD, MMP1, MMP11, MRPL24, MRPL57, MRTO4, MSX1, MT1X, MTMR11, MYBL2, MYC, NMB, NME1, NOP16, NOP56, NT5DC2, NXT1, OIP5, OSBPL10, OXLD1, PAFAH1B3, PAQR4,
PCK2, PEA15, PFKFB3, PHLDA1, PHLDA2, PITPNC1, PLAT, PLAU, PLAUR, PLN, PLXDC1, PLXNC1, PMEPA1, PNP, POLD4, POLE2, POP5, POU2AF1, PPARG, PPP2R3C, PRDX2, PRIM1, PRKCA, PRSS21, PRSS3,
PSMC3IP, PTGER2, PUS1, PYCR1, RAB20, RAD51, RANBP1, RCAN1, REG1A, RELB, RFC4, RFTN1, RGS16, RNF128, RXYLT1, S100A2, SATB2, SCG5, SCGB2A2, SCO2, SDF2L1, SERPINA1, SERPINB2, SERPINB5, SERPINE1,
SERPINE2, SFN, SFRP4, SHMT2, SIGMAR1, SLC20A1, SLC25A11, SLC2A5, SMYD2, SNAI2, SOBP, SOX9, SPON1, SPRY4, SRM, SRSF7, STX1A, TCL1A, TFF3, TFPI2, TGFA, TGFBI, THBD, THBS1, TIMM8B,
TIMP4, TIPARP, TIPIN, TKTL1, TM4SF1, TMEM158, TMEM223, TNC, TNFAIP6, TNFRSF12A, TNFRSF17, TNIK, TRIB2, TRIB3, TRIM9, TSEN2, TSPAN7, TUBB2A, TUBG1, UBIAD1, UPP1, VCAN, ZNF593

Set: BIIB-021
